# Carmustine

Organism: Homo sapiens
Source: Enrichr library LINCS L1000 Chem Pert Consensus Sigs
Set type: genes differentially expressed after treatment with a drug or compound
Resource: https://maayanlab.cloud/sigcom-lincs/#/Download

Up-regulated or higher (248):
PRMT1, CWH43, ADO, PGK1, CD99, PRDX1, DUSP2, STAP2, EFEMP1, HPSE, STAT3, ID4, CES1, EGR2, LAPTM5, ZNF207, GLUL, HEY1, ADCY3, FMO2, BAALC, SPARC, S100A8, PLIN3, PLPP3,
SCGB1A1, ABCA6, SERPINF1, RPIA, REEP1, CDC25B, AKR1B1, RPS5, FERMT1, CRLF1, PLAUR, NR3C1, BPIFA1, AGPAT2, TNFAIP3, C3, PMPCA, USP7, EAPP, DIRAS3, SIRT3, ZFP36L1, AREG, OXTR, TATDN2,
PCNA, DPYD, PEX7, COL5A1, DNTT, RPS9, CCL20, SERPINA3, SRC, PI3, UBB, AVPI1, AOC1, HACD1, EIF4G1, CAPG, MAPK13, PRL, LTBP2, COG5, RAB14, ATP1A1, CD14, IDI1, SLC26A3,
PPP1CA, G0S2, DLX2, C1S, APOE, U2AF1, S100A9, HILPDA, F2R, UBE2NL, TAGLN2, TPD52, HACD3, LPL, PCCB, FCGBP, GPRC5B, MTMR11, PBX3, SLC25A6, FLG, MSMB, HSD11B1, PFKL, FASN,
IVNS1ABP, GPX3, GAL, GNAS, KLK11, PCYOX1, GSN, ERAP2, SLC2A3, AIP, SCRG1, EIF4A1, AKR1C2, TPX2, ELOVL5, SATB2, LRP4, AKR1B10, UPF1, IER5, AZIN1, SAMHD1, JPT1, MEF2C, ASCL1,
ITM2A, KLK5, NUP85, ATP10B, LIF, MAP2K6, ALDH1A2, PRNP, FTH1, TIMP3, CD177, MAGEB2, FOXC1, F3, GGA1, CKB, LTBP3, CDC123, GPX2, HP, ENC1, EIF4A3, MATN2, CLIC3, GSTM3,
NKX3-1, PTN, PLD3, GSDME, FOXF2, RELA, LAMB1, ELF1, GPRC5A, DCAF16, KLF5, FXYD1, AQP9, CWF19L1, SLC1A3, PLTP, PRDX4, KCTD12, OAZ1, RRM2, ADORA2B, CITED1, MRPS7, TMEM45A, GPATCH8,
CYC1, APOD, EIF5A, PLAT, CHCHD2, JAG2, DEPP1, AHCYL2, SNRPB, FXYD6, CHEK2, GINS2, HNRNPA0, KCNK1, S100A7, FPGS, CHI3L2, LMNB1, RAB25, SLIT2, STUB1, FOXF1, SLC39A4, NAMPT, TREM1,
TUBB, FOXG1, IGFBP5, ARG1, DNM1L, NR2F1, KLK10, SH3GLB2, ALDH1A3, ALDOC, SFTPB, LAMB3, IDH2, EEF1D, CEACAM5, UGT2B17, PLEKHB1, NDRG1, PHYH, SPINK1, PER2, DSP, FABP7, CLDN8, LAP3,
HNRNPUL2, RHOBTB3, INAVA, DEFB1, TOX3, FERMT2, PMP2, FBXO11, XRCC6, C1R, JMJD6, EHD4, PIK3R1, AK2, GPM6A, TMEM255A, KDM3A, CRYBG3, PUF60, PCOLCE2, PCDH9, HMGCS2, SRPX

Down-regulated or lower (248):
BGN, GALNT1, MT1G, SERPINA1, ITGB1, KAZN, CCN1, IL1R1, SLC4A1, NMNAT2, AHSP, DNAJC10, TGIF1, TM4SF4, GCH1, MICALL2, NPY1R, MT1E, NNMT, FKBP4, LUC7L3, LDLRAD4, THBD, CLU, HBD,
CSAD, SYT1, CACNA2D2, PHACTR2, IGFBP2, TSPAN13, NFATC3, ANKRD27, LGR5, SH3BP4, LXN, DCHS1, CHN2, FMOD, ENPP2, SNAP25, PHLDA1, KBTBD11, KRT7, RBM34, GRB7, LIMS1, KLRB1, ORC1, HMGN3,
TRH, EMX2, TAP1, PAN2, YTHDC2, CAVIN3, ZNF302, LRRC8D, DCLK1, TSPAN4, PPM1H, MYL6B, CD40, NEFM, SNAP23, PLAC8, TIMP1, ARMCX1, ASPN, DNAJA3, NR2C1, SLC38A1, AOPEP, ADAMTS1, ZNF83,
P3H2, TRAPPC3, TAC1, SV2C, RND3, LMCD1, ZNF423, TRPS1, SLC38A2, ALAS2, RPS27L, IDO1, ESR1, SEZ6L2, MFAP5, PRDX2, CREB1, KAT2B, BEX1, NETO2, POLR2I, CCNG2, LY75, GRIA2, CHGB,
CRISP3, PLAAT3, ACTN4, AMOTL2, PLS3, TARP, KLHL21, DSG3, DNAJC12, GULP1, LRP2, ASNS, MT1F, FGF13, ADGRG2, NTS, ZDHHC11, RIPOR2, CRIP1, ELANE, PDE10A, CD46, ENPP1, COL11A1, GDF15,
SCD5, CSTA, BCL2L1, HYAL1, CXCL14, ATP10D, GALC, SMARCC2, TSPOAP1, OSBPL10, EPHA2, SRGN, RTN1, ARNT2, NAP1L3, PFDN4, IFI27, TM4SF1, CXCL1, SH3YL1, CD55, CXCL5, LTB, TXNDC9, VEGFA,
MMP7, EGFL6, GSDMB, HSPG2, ENPEP, MT1H, ARHGAP29, ZFAND1, FXR1, HOXC6, SPINT2, DLK1, TRIM22, ASS1, ADGRE5, DCPH1, S100A11, PRKCI, KRT19, PDLIM4, EPB42, ABCC5, CITED2, TRAF5, SLC30A1,
ZNF146, XPOT, CRABP1, ALOX5, SELENBP1, TBCB, LAMA5, HSPA4, VCAM1, DHDDS, PYCARD, CXCL6, PMS1, MT1HL1, IL32, GOLGA8H, ADIRF, CSF3R, ITGAV, GPR171, BCAM, PDGFC, CD247, AGTR1, CPB1,
MTCL1, AVL9, TFF1, BANK1, HSPB8, SOCS1, AGRN, PEG3, JAG1, PLEKHM1, NDUFB5, TMPRSS3, APOLD1, PEG10, MFSD1, GPR18, SPP1, GOLGA8A, ZNF638, ZBTB20, WFDC2, PSIP1, GZMA, CRHBP, BIRC3,
LSM5, MED1, FNDC3B, TUBB6, ANXA1, TAX1BP3, IGFBP4, RGS5, RAP1GAP2, XCL1, REV1, MT2A, PVALB, TBC1D9, NT5E, TMEM135, RUNX3, C2CD2, PHIP, EZR, CDH1, RELB, CDKN2A
